Organism: Homo sapiens
Source: Enrichr library L1000 Kinase and GPCR Perturbations
Set type: genes differentially expressed after knockdown, knockout, mutation or overexpression of the named gene
Resource: https://clue.io/

Up-regulated or higher (300):
ADAM22, PPARA, GABRG2, GPER1, RASL10A, HAAO, CCNK, RBM12, ZNF480, MVD, SLC34A2, GPR132, FSCN2, PROC, IL1RAPL2, RBMS2, ZNF576, MTNR1A, ADAMTS6, DNM1, RRAS, SNRNP35, NPAP1, OR3A2, PHF3,
ZNF205-AS1, RAB11B, LINC00588, ZFR, ARHGAP28, RPLP0, SPRYD7, RPS4X, RXRA, EPB41L4A, IL9R, PLSCR4, HMGCR, SOCS2, NPY4R, MRPL33, RPL13A, RPS6KA6, C11orf58, RNF40, AXIN1, CRACDL, SAP130, FGFBP1, LSG1,
ATRN, RPS14, SLC9A3, LILRA1, MAPK9, KRTAP4-7, ARHGEF12, DR1, SMYD3, RPSA, NCOR2, SPI1, CPSF1, CACNA2D1, OGA, DLG3, SEMA3D, CYP51A1, RPS23, FOXB1, MC3R, PIK3R3, TMEM94, NPHP1, ZNF157,
RRBP1, ADRA1A, KIF25-AS1, DYM, IL18R1, FLJ21369, TMEM135, PATZ1, PRPF3, TRMT2B, OPRD1, NXF1, IFNA16, LGI2, FLRT1, KMT2D, SLC1A7, VWF, RPL19, ELAC1, HIKESHI, CARD14, RPS20, VPS13C, CFAP43,
PCDH11X, ARHGEF38, DOCK9, NPIPB3, NRAS, GATA1, TUBB7P, PABPN1, SMARCAL1, CLPP, PTTG2, GRID2, WDR45B, H2BC6, AMH, MORF4L2, PACS1, FOXE3, PRCC, ACOT9, ORC3, DYRK1A, NF1, EPN3, EXOC7,
CLEC4E, CCDC121, RAB4B, FRY, MSX2, KRT19P2, TTLL5, RPL7A, PNN, MINDY2, CRHR2, BMP8A, FRAS1, HRH4, ITPR2, RPL23A, GRM8, KITLG, NPBWR2, CAD, SAMD14, IQSEC3, AGBL3, IL25, PER3,
STAT5B, RAD17, CEP295, RARS2, GPR137, GPR27, SATB1, ANKRD34C, ROGDI, RAB9BP1, CLCN4, TAS2R4, ELOA2, ANKRD53, IFT54, C5AR2, SEC31B, SPO11, HFE, AGBL2, GZMB, TPR, USP29, ARHGEF9, RPL7,
FAN1, ZNF839, GTPBP10, NME8, MUC4, TULP1, ADRB2, SNX3, WAC, SLC15A1, PLA2R1, APOB, DIAPH2-AS1, PHF20, RALGAPA1, SMAD4, PPIA, IL19, TCF4, SAMD4A, ABCF2, DGCR11, PIP4K2B, SEC22A, ITGB6,
PACC1, NPHS2, XYLB, PCDHA2, KIF14, SIRT4, ATF7, DLAT, PCDHGA11, SMCP, PKDREJ, EXTL3, CHRNA6, ST20, LRRC3, CRISP1, VPS45, GNA11, SMIM8, SYT5, SLC25A22, DENND2D, RPL41, MARS1, GHITM,
GLI2, ATP2B3, RPS24, HNRNPUL1, RHOC, ERG28, ANGEL2, SIGLEC9, QTRT1, GHSR, MTAP, HDAC3, MTA2, SCRN3, AKIP1, ATP5F1C, CLBA1, TRIM3, MICU1, ATRNL1, TUBGCP3, ZPR1P1, ZFYVE26, PTPRB, CACNA1F,
TACR3, MTSS2, GCM2, SGCB, KCND1, TAF5L, CRISPLD2, PPARD, MTFR1, LRPPRC, SLC25A31, SERPINF1, ZMAT5, RAD21L1, SH3GL2, SNX7, TNFSF18, TRGV5, MSR1, NCOA4, MED18, MORF4L1, MEX3D, MUSK, TLR7,
CNTLN, HSPB1, SLC5A12, RAB3GAP2, RPS18, PRRC2B, STX2, CRYBB1, TSPAN9, EEF1A1, KIAA1654, HNF4G, CD4, RPS15, SH2D3C, ZIC1, MYCNOS, ALDH3B2, SLC19A4P, SCARB2, KIR3DL1, IL17A, ZNF221, TLN1, COL8A1

Down-regulated or lower (300):
STX1A, PKNOX1, MDH2, PCCA, SEC14L4, NUBP2, RAD51, ASRGL1, BRD3OS, ASNSD1, LIMK2, TMCO1, DDX52, BFSP2, ATG7, TMEM238L, WIPI2, FAM106A, ACRV1, MIA3, ABCC9, ITIH5, SDC4, TTF1, TCTA,
FAM215A, CACNB1, NSUN7, ADAM20, TEX10, GFRA3, ABTB2, STOML1, C11ORF48, NGF, GNL3L, NRF1, SCIN, SYNJ2, ZKSCAN1, ZNF423, PASK, CYP39A1, PKNOX2, SLC5A5, DBNDD1, PROX1, PDE3B, IPPK, BCKDK,
MYL4, ATP5ME, GUK1, DNAJB12, NFATC3, SLC22A1, DIAPH1, ABHD6, LENEP, SOX2, AKAP4, RELA, PDE11A, EDAR, RUNX2, MMUT, CDK10, EIPR1, MUL1, RPL3L, TFDP3, HOXA5, ENOX2, CYTH1, PEX7,
SLIT1, OBSCN, SLC49A3, LMTK1, LPCAT4, G6PC2, H2AC25, MRM3, ZNF292, CCDC15, CCT6A, DRD2, USP2, TAAR3P, CINP, DUSP6, UTP25, BCHE, FHL2, H1-6, ARID3A, ATP1A2, KRABD4, ZCWPW1, C3orf36,
RDH8, ACOX2, MRPL49, FAM186A, RNF13, DALRD3, RASSF8, PPP1R3D, LMOD1, NAA80, FAIM2, CDR2, PRDM5, IFNA6, LDB3, BUB1, BCL7B, ETV3, SHH, GAREM1, DPF3, CERT1, PCDHA5, SCAMP2, DDB1,
PSMB2, YPEL1, CASQ2, DLEC1, SUCLG2, ESR1, FKBP1B, HSPA1L, PMCH, SEPHS1, DGKB, PGAM1, FCN2, MS4A2, PPP1R7, FLT4, PCSK1N, THAP3, UFD1, POP1, PHLDA2, DSCAM, SETMAR, TRAIP, GCC1,
BCL2, HRC, KLHL1, ZNF696, HTR4, TUBA4B, KCNH4, LEF1, MAP2K1, CDC6, KIR3DX1, KIF11, HGH1, TMEM208, CC2D1A, CCIN, MOCS3, MATN1, TK2, RANBP10, ACADS, OR2H2, BAG2, PPP1CB, PSME2,
PLA2G3, ACSM5, RNF126P1, ZNF142, SAGE1, FUBP3, HDGF, KRT37, FSCN3, MYH15, AZGP1P1, OPRL1, SPAG11A, ZNF668, MXD3, RNASE4, CAMK2G, KCNC3, PHKG1, TP53BP2, SACM1L, HOXA7, DNAJB14, INPP5D, XKR8,
LCAT, IL36RN, CAPN11, TOP2B, HMGXB3, GRIA3, CHIA, PIGC, HMOX1, CNGB3, HDDC2, RALGDS, KDM1A, C8orf33, FANCC, DIAPH2, LRRC41, MKRN3, NUP88, PLA2G5, CRYGD, PARM1, GCC2, SCNN1D, PHAF1,
PIK3C2G, ARSL, KRT31, TNC, SEMA4G, YBX2, TMEM106B, SAXO6, RAB11FIP5, PCIF1, ST8SIA3, DCHS2, ZNF3, SLC35E1, AQP3, SPACA1, ADAMTS9, ODF1, ZCCHC10, CCL24, PIK3C3, ESRRB, MYO1C, ERCC6L, CDK20,
ZC4H2, SARDH, ZDHHC13, MSRA, KIFC1, PELO, RBFA, FBXO40, FTCD, LOC647070, ACOT11, CAMKMT, SYDE1, HSPB8, TRAK2, INTS7, RPL23, PITPNA, ZMYND10, SCAMP3, HIRIP3, ABHD18, WNT1, ZIC4, L2HGDH,
IGHA1, MYO7B, TACC1, APC2, UTP11, DNAAF8, CATSPERZ, WTAP, UBXN8, BRF2, RXFP3, BIRC5, KIR2DS5, CCND3, CNNM1, HOXB8, TIMELESS, GDF5, UNC93A, CACNG1, AUNIP, EPB41L5, PLXNB3, AGRP, NUCB2

Gene list: NR1H3 knockdown 96h HCC515
